Organism: Homo sapiens
Source: Enrichr library RNAseq Automatic GEO Signatures Human
Set type: genes differentially expressed between conditions of a GEO RNA-seq study

Up-regulated or higher (250):
HSPA5, FRMD8, STIMATE, PAG1, SPTAN1, SLBP, ASMTL, MAP2K3, MCL1, JUN, SLC30A1, TUFT1, GLCE, UBE4A, MPRIP, UBE2H, CCDC186, DNAJB11, VCL, MXD1, DOK4, PPFIA1, AHR, GOLGB1, ABCA7,
SF1, PLEKHB2, TNRC6B, PKD1, RAB11FIP1, ULBP2, ACADSB, PLEKHO2, MT1X, RAPGEF2, ODC1, AFMID, PLA2G15, ARL6IP1, PRKACA, ATG2A, CDKN2D, YKT6, H3-3B, SEPHS2, MIDN, EEIG1, NOTCH1, PITPNA, SREBF1,
MT-CO3, VAT1, STX3, GLRX, POLR2E, TPST2, ABTB2, RNF24, AP3D1, CEP131, ARL13B, GMCL1, EPAS1, ASF1B, SNX30, SKI, ZWILCH, PEDS1, GDF11, TBPL1, SUN1, SEC16A, GSKIP, EZR, ORMDL3,
SYT11, GIPC1, SGTB, SNAP23, TOM1L2, ADIPOR2, NOMO1, RALGAPA2, PIP5K1C, CLIP2, GNS, NARF, HSPA1B, PCYT2, ABHD17A, FLNB, MT-ATP6, PTTG1IP, PGPEP1, GALE, SBF1, ERP44, GNAI2, DAPK3, NHERF1,
SUPT6H, MYH9, NAPA, SAPCD2, RNF41, LMNA, TRAM2, KIF3A, KANK2, CSRNP2, FARP2, ANAPC2, ZCCHC14, NEU1, PNPLA2, MFSD12, EIF4EBP2, GTF3C1, NPLOC4, PPP1R12C, SERPINB9, POLH, MTHFR, GBP5, EPG5,
LZTFL1, MEX3D, RGL1, TMEM120B, RIMS3, GTF2B, DNAJB1, MAGT1, DNMT3B, WDR47, SMG1, OAZ2, SLU7, SLC25A25, H1-0, SOX4, CPD, EPB41L5, CARD19, RRP9, ZMAT3, SDC4, GLRX5, IGSF8, KIF1B,
PITHD1, PALLD, KIDINS220, PCYOX1, NOSIP, SAMHD1, RYBP, GRB2, MT-CYB, FAM89B, INPP4A, GCDH, PIM1, EHD1, TAF15, PTPN1, EIF4A3, STX5, ARID3B, TACC1, ACTN4, ITGB1, SAMD4B, NXF1, SUPT4H1,
FSCN1, CREG1, SEL1L, TMEM184B, RAP2A, DYNLL1, SLC23A2, NUP43, FAM53C, DHX16, GOLGA3, TOX4, CORO1C, ZKSCAN5, CDC6, ECE1, INPP5K, UNC45A, ECHS1, TPRN, TOR1AIP2, ZSWIM8, P4HB, EVI5L, ARID3A,
TGFBR1, CHD4, CNP, HSPA1A, MAP1LC3B, ATP6V0A1, PREPL, BCL2L11, FUBP3, PDPK1, LGMN, MAP3K3, APAF1, TXNIP, DNM2, ASAP1, PER1, DNAL1, ATG101, DYNLL2, SPAG9, MLEC, TK1, GIT1, TPD52L2,
HIP1, YPEL5, CALR, AFF4, NHSL3, ANKRD13A, STAT3, CACTIN, F11R, CTB-50L17.10, SDE2, ASB6, TUBB4B, KCTD5, HERC1, WDR19, DMXL1, POR, TOP1, EML4, NUP98, PPP1R2, ATP6V0D1, IGF2R, NPC1

Down-regulated or lower (250):
LCP2, IRF2BP2, CSE1L, BIRC3, SRRM2, ST8SIA4, SASH3, TXN, ERO1A, RASSF5, LINC03040, STAT5A, SLC38A1, XRCC5, UNC13D, LDHA, IL27RA, ZFP91, HNRNPL, RPL30, DDX54, MCM2, VAPA, GBE1, SELPLG,
MATR3, SREK1, DDIT4, RBM39, JADE2, GRK2, CD3D, SLC16A1, CORO1A, NPTX1, GPR174, BAG2, FADS2, GARS1, MID1IP1, SETD7, RCSD1, CCNA2, HILPDA, S100A4, TRBC2, IKZF1, THEMIS, FERMT3, PDE4D,
RPL15, LIN28B, WIPF1, EVL, ITM2A, CEBPG, FAS, HCFC1, ITK, CAPZA1, STS, APOL6, CD247, HOXB9, ANXA6, BNIP3, PRNP, SEPHS1, RCC2, NIPSNAP3A, RASSF2, RLIM, CCND2, DHX15, CDCA7,
PKM, MAD2L1, MTHFD1L, DICER1, CLIC1, FABP5, ACTB, HSP90AA1, HK2, VIM, H2AZ1, NUP153, CSDE1, ELF1, MRPL3, LAT, MCM6, USP44, DOCK10, DUS3L, STAG2, PAICS, SYPL1, RIN3, U2AF2,
CARMIL2, XPOT, RXRA, NMI, LEF1, EIF3D, TYMS, PTMA, BUB3, ATIC, HNRNPU, RAN, SMIM3, LCK, GTF2I, ARHGDIB, LSM12, HMGN2, PLEKHO1, HSP90AB1, LTB, RAB9A, TUBA1B, RPS3A, PTP4A3,
CCT5, CARD8, ACTR3, UBASH3A, ENO1, CD96, FAM216A, PLEKHA2, SIT1, UCK2, EIF4A2, HINT1, IFITM1, EIF2S2, SLC7A1, VDAC1, PCBP1, GIMAP2, NUP205, PSD4, GART, ZFP36L2, ITGAL, DARS1, APOBEC3G,
ECPAS, TRIB3, SCD, IKZF3, BIN2, FMNL1, NUCKS1, LPXN, RPL22L1, ZRANB2, EEF1A1, DEPDC1, TRAF3IP3, ERBIN, HDAC7, SENP6, P2RY10, IFI16, FDFT1, TUBB, CHRNA6, INHBE, PGK1, TFRC, SP3,
AHNAK, SINHCAF, IKZF2, PHF19, CUL1, CFAP97, FDPS, ITGA5, YWHAE, LTAP1, BCL2L1, CD70, NR3C1, BCLAF1, HNRNPK, MYO1G, LIMD2, LMNB1, AK4, TNFRSF8, NBN, BHLHE40, MYC, NUFIP2, KDM3B,
PTPRCAP, MOB3A, TRBC1, KPNB1, CHRAC1, P4HA1, ADNP, TUNAR, PFKP, IFITM2, TMSB4X, SNW1, SRI, CNBP, CCT3, SYNCRIP, TIFA, EIF5, MCM7, ZBTB1, EIF4A1, PFN1, EIF5A, ARHGAP9, PTPN3,
PGAM1, SLC2A1, IL16, CD5, FAM78A, PTPN7, DDX21, MYB, IL2RG, NUP62, STC2, PPIA, XPO1, EEF1E1, RAD21, KIR3DL2, PUM2, TMX4, GPR68, PM20D2, GTF3A, PDCD2, CTCF, TMPO, EVI2A

Set: Visualization Accessible Cycle Post-Hdac GSE139253 1
Study: GSE139253
